Organism: Homo sapiens
Source: Harmonizome dataset Carcinogenome Chemical Perturbation Carcinogenicity Signatures
Set type: small molecule perturbation
Association: gene-small molecule perturbation associations by differential expression of gene following small molecule perturbation
Measurement: gene expression by L1000 assay

Increased expression (42):
PPARG, CXCR4, GNAI1, TBX2, FSD1, MMP2, POLR3B, MEF2C, TMEM39B, SLC25A13, CHST2, IKBKB, MAP2K5, EDN1, YTHDF1, POLD4, PMM2, UGT8, C4BPA, IL7, TTC23, HLA-DRB3, MEN1, CNNM2, CLIC2,
ADH1C, TMSB15B, CCL11, LAP3, GUCA2A, TCF21, ABCF1, RAB21, CEACAM7, MRGBP, ADAMDEC1, LTBP4, MEST, NID1, NSF, TMPRSS2, ADTRP

Decreased expression (34):
PSMB8, SLC25A46, UFM1, CDKN1B, HMGCS1, MSMO1, KDM3A, NSDHL, BASP1, KIF20A, DNAJC15, RPS5, DECR1, STAT1, PSMB9, UQCR10, PROSER1, CAB39, COX6C, SERPINB2, TMEM267, EXOSC8, PFN1, LIPG, LCN2,
PAIP1, MLC1, ATP12A, IDI1, HSD17B7, ANXA2, HLA-C, B2M, S100A8

Set: CRCGN016_MCF10A.WT.HP_24H:A06
DMSO perturbation at 24 h in MCF10A.WT.HP (Carcinogenome)
